# H2A Isoforms Interplay U2Os Siz1-Siz2 GSE131571 2

Organism: Homo sapiens
Source: Enrichr library RNAseq Automatic GEO Signatures Human
Set type: genes differentially expressed between conditions of a GEO RNA-seq study

Up-regulated or higher (250):
A1CF, ABCA12, ABCC3, ABCD2, ABLIM2, AC004381.6, AC012078.2, AC104057.1, ACADL, ACTBL2, ADAMTS10, ADAMTS15, ADM2, AFG3L1P, AIF1L, ALDH1L2, ALG9, ANKRD20A11P, ANKRD20A17P, ANKRD45, ANKRD46, AP3M1, ARB2A, ARHGEF37, ARPP21,
ATP6AP1L, B3GAT1, BP-21264C1.1, BP-2171C21.2, BP-2189O9.2, BX004987.1, C1orf94, C22orf46P, C5, CACNA1G, CAPN3, CARF, CBLB, CCDC28A-AS1, CCND1, CD180, CD96, CDH10, CDH2, CFAP57, CFAP70, CH17-64J14.4, CLEC2D, CNN2, CNTN6,
COL3A1, CRACDL, CRIM1, CRYAB, CSGALNACT1, CTD-3074O7.11, CXADRP3, CYFIP2, CYGB, CYP2U1, CYP4V2, CYTL1, DEFB115, DMBT1, DMTF1, DNAH1, DNAH6, DNHD1, DOCK3, DRD1, DRP2, EML4, ERBB4, F2R, FAM13C,
FAM169A, FAM9B, FAR2P2, FBN3, FBXO43, FBXW10B, FNDC3A, FST, GNRHR, GPR137B, GRIN2B, GRM7, GTF2IP6, HAPLN2, HSPA13, HTRA1, HYDIN2, IKZF2, IL1RAP, IMPDH1P4, INPP5D, ITM2B, KCNH8, KCNIP1, KIAA0825,
KIAA1210, KLRA1P, KMT2A, KRT75, LAMP1, LBH, LHX8, LIMCH1, LMBRD2, LONRF2, LPL, LRIT3, LRRC37A4P, LRRC9, LUC7L2, MAMDC2, MAML2, MAP2, MCAM, MEI4, MEIS1, MFAP3, MN1, MRPL50P2, MTCO1P7,
MTCO3P42, MUC20, MUC20P1, MYCL, NACC2, NBEAP1, NECTIN3, NF1P8, NF1P9, NGFR, NIPAL2, NMRK1, NR3C2, PABPC4L, PARD6G, PCDH7, PCDHA12, PCDHGB9P, PCK2, PCSK5, PDGFRA, PHF10, PIWIL4, PKHD1, PLAC1,
PLSCR4, POTEB, POTEE, POTEG, POTEI, POU5F2, PRNP, PSAT1, QRFPR, RAPGEF5, RB1, RBM22P3, RDX, RMDN2, RNF24, RNF43, ROCK1P1, RP11-106M3.2, RP11-1166P10.6, RP11-1277A3.2, RP11-141C7.2, RP11-241F15.1, RP11-241F15.7, RP11-294C11.1, RP11-294C11.8,
RP11-364P2.2, RP11-429A20.2, RP11-454P7.3, RP11-467J12.2, RP11-504P24.3, RP11-589M2.1, RP11-705C15.2, RP11-755J8.1, RP11-758I14.2, RP11-763B22.7, RP4-597J3.1, RPL32P29, RPL6P29, RPS6KA2, SALL1, SCEL, SDC2, SEC31A, SGCD, SHLD2, SLC20A2, SLC25A5P4, SLITRK4, SMG1, SMIM19,
SNAP25, SNAPC1, SNX18P10, SNX18P12, SNX18P23, SNX18P24, SNX18P25, SOX2, SPDYE16, SPIN4, SRBD1, STYX, SYT12, TFEC, TGFA, THSD1, TM7SF3, TMEM132E, TMEM161B, TMPRSS11D, TNS4, TOX, TP53INP1, TRAM1, TRIM66,
TSC22D3, UNC80, VIP, VLDLR, XRCC6P5, XX-CR54.1, ZBTB37, ZDBF2, ZDHHC11B, ZFP14, ZMAT1, ZNF135, ZNF221, ZNF256, ZNF283, ZNF404, ZNF417, ZNF502, ZNF595, ZNF658B, ZNF663P, ZNF699, ZNF770, ZNF773, ZNF84

Down-regulated or lower (250):
ABHD5, ABRAXAS2, ADAMTS16, AFG3L2, AHCY, AIDA, AKAP12, ALOXE3, ANXA2, AOX1, AP2B1, AREL1, ARHGAP35, ARL14, ARPC1A, ARSI, ASPH, ATOX1, ATP2B4, ATP5F1B, ATP5F1C, ATP6V1E2, ATP8A1, ATP9A, ATXN1,
B4GAT1, BICD2, BIN1, BMAL2, BTN2A2, C13orf42, C6orf89, CACNG7, CALB2, CAMK1D, CAMSAP2, CARD6, CARM1, CAV1, CCBE1, CCT7, CD82, CDA, CDC42SE2, CDK2AP1, CHCHD3, CMTM4, CNTNAP1, COPS7A, COQ9,
COTL1, CREB3L1, CSRP1, CTNNA1, DAGLB, DCBLD1, DCHS1, DKK3, DNAAF3, DNAJB5, DNMT3B, DPF3, DPYSL3, DYNLT3, DYSF, EFR3B, EIF3K, EIF4B, ENO1, EPB41L1, FABP5, FADS2, FAM219A, FAM81A, FANK1,
FBXO21, FBXO3, FBXO45, FBXO7, FEM1B, FLOT1, FNBP1, FUCA2, FYCO1, FYTTD1, GABARAPL1, GAREM1, GCSH, GFPT2, GID8, GM2A, GPATCH4, GPR39, GPX1, GPX4, GYS1, H2AZ1, HBEGF, HECA, HMGN4,
HPCAL4, HSD17B12, ICMT, INHBA, JPT2, KCTD12, KDELR1, KIAA0513, KIAA1217, KIF3C, KLHDC3, KLK6, LARS2, LAT2, LCTL, LIPA, LIX1L, MAN2A1, MAP1A, MECOM, MET, MFSD1, MGAT5B, MICAL2, MLEC,
MMP9, MPP2, MPZL1, MSN, MT1E, MT1X, MVP, MXRA8, MYC, MYH15, MYLK, MYO10, NAA50, NAE1, NAV2, NCS1, NDRG4, NDST1, NEU1, NFATC4, NMD3, NOMO1, NOS2, NOTCH2, NPR2,
NT5DC2, NUDT3, PA2G4, PAK1, PARVB, PDE2A, PDIA6, PEA15, PFKM, PHF5A, PIK3C2B, PIK3CD, PKIA, PKM, PKP3, PLCB3, PLEKHO1, PNPO, POLDIP2, POLR3G, PPARG, PPIF, PPP1R11, PPP1R14B, PREX1,
PRKAR2A, PRKCA, PSG6, PSG8, PSMB8, PTP4A2, PTPRN, RAB30, RASSF3, RETREG2, RFPL4AL1, RIPOR1, RMDN3, RPS6KA1, S100A2, SCARA3, SELENOF, SEPTIN9, SERPINB7, SFN, SHB, SIRPA, SLC16A1, SLC16A2, SLC18B1,
SLC35A4, SMAD3, SMS, SNX12, SP6, SPOCK1, SQSTM1, SRPX2, ST3GAL2, STAC, STRA6, SYNGAP1, SYNGR3, SZRD1, TAF5L, TAOK3, TBC1D4, TBC1D9, TGFBI, TIAM1, TLN2, TMED10, TMEM178B, TMEM268, TMEM43,
TNIP1, TOMM22, TOMM34, TP53INP2, TRERF1, TRPM2, TTYH3, TUBA1C, TUBB2B, TYRO3, UAP1, UBA2, UBE3C, UBQLN4, UGGT1, UROD, USP46, VAT1L, VDAC3, VOPP1, WNT10B, YWHAQ, ZNF106, ZSWIM4, ZXDB

Study: GSE131571
